Organism: Homo sapiens
Source: Enrichr library LINCS L1000 Chem Pert Consensus Sigs
Set type: genes differentially expressed after treatment with a drug or compound
Resource: https://maayanlab.cloud/sigcom-lincs/#/Download

Up-regulated or higher (245):
ITGAE, KRT2, ITM2A, MCM6, PARP2, COL3A1, SDHAF3, PSMB1, RAN, TSEN2, LRRC17, HOXB2, CDC42, RGS5, IGFBP1, MRTO4, MRPL20, UMPS, CCL2, PDSS1, ARHGDIB, SRP72, RER1, SUCLG1, GRWD1,
MCM10, TIMM8B, CKLF, DLGAP5, PTGER3, HSPA8, NDUFB6, ADGRF5, KIF15, DLK1, SPC25, SIVA1, PRIM1, CENPF, NSG1, CCNE2, RRP15, EGLN3, NUP155, DNM1L, BBOX1, ADSL, ARL5A, CILP, TMX1,
CCT4, FGL2, GAS2, MRPS7, BYSL, PSMD10, PAICS, TMEM14B, TRAPPC4, CXCL14, IFRD2, TXNDC9, CD300A, NOL11, BIRC5, DCTPP1, GPR65, RNASEH2A, PRPF4, MRPL46, TIMM9, TEX30, GLRX3, OIP5, CKS1B,
UBE2C, TNFSF10, PMM2, CD36, TMEM126B, AGT, MRPL15, CKS2, FUT8, KIF20A, IL13RA2, WWTR1, CDA, LTF, ASPM, ILF2, HBD, PCLAF, EZH2, CCNB2, FOSL1, VWA1, COPS4, ACAA2, TROAP,
PNO1, SHQ1, GPN1, SNRPD2, PEX3, DNAJC9, C1QBP, CDC45, PPP1R1A, KLK6, PCK1, COMMD8, CCNA2, CASP10, RNASE6, PLAC8, PSRC1, GALNT6, NARF, LST1, RTN2, CNPY3, POLE2, KLK5, RRM2,
TOP2A, ORC4, RACGAP1, ERH, PDLIM3, KRT10, CCT2, CDCA4, BCHE, PDCD10, CNN3, DDX39A, UBB, SPP1, FASTKD3, NUP37, HPRT1, POSTN, LYPD1, MRPL58, POLR3K, COPS3, CEACAM1, CALML3, CASP1,
MRPL3, CACYBP, POLB, SLC37A4, LYZ, TTC1, RUVBL1, ELP5, CDKN3, CDCA3, PLK1, CISH, RFC2, NUP160, VPS72, CA2, MAD2L1, POLE3, CALML5, DPP4, SRM, ST6GALNAC5, ENPEP, DPYD, CCND2,
S100A9, PSMB6, PSMD6, IPO5, PON3, DSC1, RPA3, FXYD2, MYBL2, RANBP1, GIMAP6, ATP5PB, MEA1, CCR2, TRMT5, DCTN3, NDUFAF4, SNRNP25, NFE2, FASTKD2, IL1RAP, GPX3, BRIX1, TCP1, MIS12,
FABP7, SELENOW, SAR1B, MRPL2, PLAT, TSPYL5, UQCRFS1, GINS2, GLIPR1, MALL, LAPTM4B, SNRPG, NSL1, SPRY1, POP4, PLN, ACTL6A, SPDL1, BNIP3, SLN, SNRPB, ESM1, MGAM, TYMS, PAK1IP1,
LSM2, CD1E, SUB1, TUBA3D, RPP40, ALDH1A2, RCAN2, NDUFAB1, PCNA, ICAM2, SF3B5, HOPX, AURKB, MCM2, LPAR6, TPX2, NUSAP1, CDC20, CCNE1, OGFOD1

Down-regulated or lower (248):
ABCC1, ADIRF, AHNAK, AKAP12, ALCAM, ALDH3B1, ALDH5A1, APLP2, APOD, APOL1, AREG, ASAH1, ASS1, ATP6AP1, ATP6AP2, BASP1, BEX1, BIK, BLNK, BRD2, BSCL2, BTG1, BTG2, CAV1, CCNG2,
CD9, CDH1, CDK14, CDKN1A, CDKN1B, CES1, CFD, CHPT1, CHRDL1, COL14A1, COL7A1, COL9A2, COL9A3, COLEC12, CPT1A, CRYBG1, CTSA, CXADR, CXCL13, CYP1B1, CYP4B1, DDAH1, DDIT4, DEPTOR, DGKA,
DIAPH2, DNASE1L1, DSP, EGFL6, EHD3, EIF2S3, ELF1, EPCAM, EPHX1, ERCC5, FBLN1, FKBP11, FKBP2, FLNA, FOXO3, FOXO4, FTH1, FUCA1, FXYD3, GAA, GABARAPL1, GALNT12, GALNT7, GLUL, GM2A,
GOLGA8H, GPNMB, GPR137B, GRB7, GRINA, GRN, HECA, HLA-B, HMOX1, HSD17B4, HSPB1, HTATIP2, ID1, IDH1, IFI27, IGFBP2, IGFBP6, IRF9, IRS1, IRS2, ISG20, ITGB4, KLF5, KLHL24, KRT13,
KRT19, KRT5, LAMP1, LSS, LY75, LYST, MAOA, MAP1LC3B, MED13L, MET, METRN, MID1, MKNK2, MKRN1, MLPH, MMP1, MMP19, MT1E, MT1F, MT1G, MT1H, MT1HL1, MT1X, MT2A, MX1,
MX2, MXI1, MXRA5, MYB, NAP1L3, NAV2, NDRG1, NEBL, NMRK1, NTRK2, NTS, NUPR1, OFD1, OGA, ORAI3, P4HTM, PAN2, PAX5, PCK2, PDCD4, PDIA3, PEBP1, PER1, PHGDH, PIK3IP1,
PIR, PLCB4, PLPP1, PNISR, PODXL, POU2AF1, PPP3CA, PSAP, PSIP1, PTCH1, PYGB, R3HDM2, RAB29, RAB9A, RASA4, RELB, RFX5, RND3, ROBO1, RPS6KA2, RRAGC, RSRP1, RUBCNL, S100A11, S100P,
SAT1, SCD, SCNN1A, SCPEP1, SEL1L3, SEMA5A, SERF2, SERINC5, SERPINA1, SH3YL1, SIK1, SLC1A1, SLC1A4, SLC2A10, SLC2A6, SLC38A1, SLC67A1, SLC7A1, SMAD3, SMARCA2, SNAP25, SNX1, SORD, SOX4, SPATA20,
SPINK1, SPINT1, SPINT2, SPOCK1, SQSTM1, ST6GALNAC2, STK26, SWAP70, SYBU, SYT1, TAC1, TAP1, TBX3, TCF7, TFF1, TFF3, TGIF1, TIPARP, TKT, TM9SF3, TNS3, TOB1, TP53I3, TPD52L1, TPM2,
TPP1, TRAPPC6A, TRIOBP, TRPM4, TSC22D1, TSC22D3, TSPAN1, TSPO, TSPYL2, TUT7, TXNIP, UBA1, UPF3A, USP11, UST, VAMP1, VAT1, WDR45, WDTC1, WIF1, ZFP36L2, ZMYM2, ZNF589

Gene list: Lorazepam
